BRD-K09454191
Homo sapiens, Harmonizome dataset LINCS L1000 CMAP Chemical Perturbation Consensus Signatures

Set type: small molecule perturbation
Association: gene-small molecule associations by differential expression of gene following small molecule perturbation
Measurement: gene expression by L1000 assay

Increased expression (272):
SIK2, RPL23A, OR7E14P, POM121, CDS2, TYRO3, MOCS1, SOX4, BHLHE41, LOXL1, TRAPPC10, KCNIP2, MAVS, PDGFB, CEP68, RPL31, GLI1, TUBGCP4, CLEC16A, RPL41, SYNE2, TCF3, MYO5C, ADGRG1, PDIA5,
PLCL2, MEGF8, LEP, HERC2, FBRS, INS, GPR161, RPS23, PIGZ, TRAK1, UNC45A, SPG11, BCL2L2, SLC37A1, AQP7, LRRC32, CFL1, MC1R, SRR, PACS2, MCF2L, RPS15, PLXNB1, TNPO2, EVL,
THEMIS2, PRELID3A, LRIG1, CYTH3, DAG1, VPS13D, ATF7IP2, RAB11FIP3, GPRC5B, BBC3, RPS6KA3, PLXNA3, GCNT1, ENTPD4, ZNF768, TSPYL4, CAMKMT, MEF2A, TBX2, RPS18, INSR, RPL9, DDX11, ANXA11, NFKBIL1,
NFKBIA, HIP1, HOOK2, SNCAIP, VWA8, OSBPL9, RPL7A, PAQR4, CCL17, KCNQ1DN, SEPTIN8, NCOA1, ZNF493, LRFN3, CDH22, NOTCH3, SPTBN2, ENPP2, VPS13C, POMT2, LRP8, KCNA4, LIPE, WASF3, PLIN3,
SEMA3B, RALGPS1, NUDT4, CTRL, ARFIP2, ITSN1, UTRN, CASK, PHLPP1, CLN3, KIF13B, COX5A, PER1, BCL2L11, MYL10, CDK2AP1, FTO, BICD1, PPARG, RRAGD, SEMA3G, NOS3, RNF31, UPK1B, MAK,
ARHGEF18, SLC7A8, RAB9A, CHST3, SINHCAF, MARCHF6, IRS1, SLC30A9, LRRC8E, PARN, MELTF, TTC19, ZNF629, RPS2, EPM2A, MAMLD1, RPS4X, FOXJ1, RPS10, AMDHD2, CLIP2, ATP2B4, LPCAT3, EXOC2, TICAM1,
SLC19A3, THEM6, PLEKHA6, WWTR1, PTPRS, SLC9D1, SOX2, RPL30, CTNND2, RPL27A, PLCH2, RPS13, XYLB, CMAHP, RASGRP1, SMAD6, TCFL5, THTPA, BATF3, S1PR1, LARGE1, PYGL, GARRE1, C6orf47, AFG3L2,
GJB1, FAM222B, TTLL3, SLC7A6, ENOSF1, RNF144A, CIDEC, HEG1, OSGIN1, SPHK2, TPPP, MFAP5, ST6GAL1, ALX3, AP3D1, RPP38, RPS27A, OPLAH, IVD, DENND5B, OSMR, FOXC1, VPS13B, MAN2C1, LILRB3,
UPK3B, CTSZ, ZBTB7B, WHRN, SLC16A5, ACSBG2, TBC1D16, BLMH, FKBP6, KLC2, PWWP3A, MAP1LC3C, GOLPH3, PLIN1, DSC2, BCAR3, IGF2-AS, CHPF2, SYNE3, GOLGA2, CES1, EHBP1, XPC, PPT2, CTIF,
MACF1, SERINC5, EIF5B, ATP10A, LIMK2, ZBTB39, MYL7, QKI, EPB41L4B, PDE9A, KCTD7, CRYBG3, SCMH1, SLC67A1, POLH, CTPS2, HIVEP2, USP11, DOCK2, SYT5, TTC3, GYG2, MPI, HDHD3, RBM17,
ALDH3B1, IRF4, DST, MEX3C, EFNB3, IBA57, ROM1, PLCD1, ARHGEF11, SETD1A, UNC119, PANK2, BICD2, MIEF1, BICRA, ECPAS, DOK5, EEIG1, ANKRD26, MDFIC, AGPAT3, IQCC

Decreased expression (326):
LINC00588, MMP1, COL19A1, MMP27, NMU, GRM7, PEF1, OR7E24, NRAP, F2RL2, CNR2, CFAP68, TRMT112, ATP5ME, DPM3, MMP3, CSN3, PMCHL1, STAG3L4, TAS2R3, SUPT4H1, PPP4R2, F2RL3, GABRA4, GRM5,
ADH6, EXT1, IL3, SPP2, CAMK1G, DLG2, HS3ST3B1, PTPRK, ATG10, CNGB3, ZBTB6, SLC2A2, HRH4, ANO3, LINC01587, PCDH11X, SCGB1D1, TMEM39B, NEB, KRTAP4-7, KIR2DS4, CKS1B, PRKG1, BDNF, ZKSCAN8,
H2BC17, COX8A, TRPC5, IFNA14, PTTG1, NECAP2, PKD2L2, LATS1, CYP39A1, RANBP17, NDUFB2, CCNK, MRPL22, GAL, IFNA4, HAX1, FAM76A, KCNH1, ZNF80, P2RX7, CASP1, PCDH7, PRKAB2, CENPA, ERLIN1,
GP6, CISD1, CCL16, FOXN2, IFNA1, ABI3BP, CNTN5, ENY2, RNF43, TECTA, H2BC14, GSC2, TMX2, TMCO1, MSTN, H3-4, ZNF280B, NPVF, AMELX, PDE12, TAGLN3, EIF5A2, CYP4A11, TRPV5, AIRIM,
POU2F3, HLA-F-AS1, EIF4E2, CNIH4, POLR2C, PHGDH, MAGEC3, COL1A2, H2BC3, BCL2A1, HCN4, SLCO1B1, TK1, IFNA10, BLZF1, FCN2, SLC8A1, GZMM, UQCR11, RGS4, ARL6IP1, MRPL49, MGST2, MRPS15, EIF3H,
S100A8, UTP6, IFNA21, CYP7B1, CYP3A7, SNRPF, SNRPD3, GTF2A1, UQCR10, ECM1, DTYMK, ADAMTS12, SLC34A1, LGALS13, RPS6KA6, ITIH3, CUL5, COPS7B, H1-5, NPBWR2, IL17A, SIVA1, TBC1D29P, H2BC12, THYN1,
KCNN1, CCDC59, GS1-600G8.3, PSMB2, UBE2C, NDST4, ISL1, TRPC3, CASQ2, DLK1, ART1, DGKG, ARL15, ZNF345, KIRREL1, ARMC9, PCP4, TRIM45, VDAC3, CCL7, SLITRK3, CHD2, AIMP1, LAG3, FGF14,
NPM3, DUSP21, DNAJC8, FOLR3, GYS2, ZNF140, STAB2, GINS2, C1orf159, HLA-DRB6, TP53AIP1, CRABP2, RPP40, MGMT, ADGRV1, GCM2, PSG9, KRT31, COX17, RPA3, IFIT5, SF3B5, COLEC10, FGL2, TRPM2,
CNKSR2, NUP58, NDUFA2, SPINK4, ITGB3BP, OR2B2, PCGF1, POU4F2, ZNF214, COL6A3, MPL, PPAT, POU1F1, TNP2, COXFA4, ZFP30, LARP4, SMPDL3B, KRT84, GRK3, CDADC1, ZNF675, RBX1, ZFY, MORC3,
NEU3, CFP, S100A9, FBXO4, MAGOHB, SHQ1, TIPRL, MTRF1L, POLB, HNRNPA3P1, GABRA2, TRMT5, COX6B1, KLHL29, IFNA16, PCSK2, TAF13, MSX2, CD52, MCRS1, CSF3R, HEMK2, FAM204A, BTC, CBX8,
CYP2B6, SCG5, ATP5IF1, VENTXP1, LECT2, ARNT2, ATG4B, DCHS1, AVPR2, GARNL3, TRPA1, SSR2, CD5L, TLX3, STAMBPL1, MYOT, LPAL2, PIN4, MRPL20, SMPX, TAS2R8, ASB8, PLAC1, DNASE1L3, CSE1L,
FRK, MYO1F, POM121L2, GRPR, GPR18, RUNX2, EIF1AY, LOC100130331, ZMAT5, MRNIP, OR2J3, PAX4, ZNF544, TAF12, OPN1SW, COPS3, CSN1S1, MCHR1, BTF3P11, MRPL40, ITGA8, CBLIF, SLC5A4, NPTX1, EXO5,
RPA4, TBX5, KANSL2, XPO4, MC3R, TMEM208, PRR14L, RIC3, PTPN13, KRTAP2-4, TFR2, DEPDC1, UNG, MRM2, CDC27, OR2J2, ATP5MG, PDE5A, NABP1, USH2A, TBX3, NRIP3, ZNF674, IFNA5, GSTM3,
DLK2
